Organism: Homo sapiens
Source: Enrichr library LINCS L1000 Chem Pert
Set type: genes differentially expressed after treatment with a drug or compound
Resource: https://clue.io/

Up-regulated or higher (163):
DNAI2, CDKN1C, HSD17B11, DSN1, NPTX1, MPIG6B, ATG9A, CLASP2, SPACA9, AASS, BNC2, ARPC2, FOXC2, EDEM3, UBQLN2, CCL25, HSPH1, ATP11A, CEP72, PTK2B, HEBP1, HNRNPH2, HLTF, BCAN, AMZ2,
HEMK1, PHGDH, KLHL21, CFH, DCUN1D4, BAP1, CD81, B3GALT1, HOXB8, CLOCK, ATP5MJ, APOL1, PTGDR, EHMT1, ATP2B2, CRYGC, CCKAR, ESR1, FRS2, CDHR1, HIGD1B, ERLIN1, GAS2, POP4, DCLK1,
CASKIN2, LYRM1, CYLD, ANK1, PRCP, AMPH, CCDC25, MELK, LAP3, ALDOB, GBX2, ASXL2, KIF18B, SORBS3, LOXL1, PTPN22, REX1BD, CDC40, CDH15, EP300, DICER1, RNF167, C11ORF48, TMEM97, PKP3,
SYNGR3, ASIC2, DTL, ABCA1, CDC14B, CCL5, CDC14A, ERGIC3, CCDC59, BGN, AKT1, CCHCR1, CDC45, APOE, CLN3, GLP2R, POLD4, FASN, CANT1, HHEX, TAF1A, CAPRIN1, RAD50, ANKRA2, ENPP1,
HSP90B1, C5, ANP32A, HCG4B, SH3BP5, CCR9, DNAJC6, APPBP2, ZNF586, TP53, GPR22, MPC2, HNF4G, C11orf71, CD59, AURKA, SMC1A, PPIL2, ANKRD12, ARHGEF3, HIGD2A, DPM2, AMT, TBC1D9, H2BC8,
ADAP2, HLF, CDKN2D, ADCYAP1, CBLL1, BSPRY, CASP6, ARHGAP35, CHD1L, TMEM267, RHOV, HOXA11, CCND1, PMM2, NREP, TMEM258, EN1, IQGAP1, JPT2, COL11A2, ERG, GAPDH, HADHA, CAPZA2, PSMC6,
CEP97, SKIC2, AHNAK, UBE3B, VWA7, SPAG7, CREB3L1, RITA1, CRBN, COPS3, CALM1, ACTG1, ADH5

Down-regulated or lower (41):
ADK, RRP12, CDHR5, DSP, SMNDC1, NPY4R, CASP3, LSR, CTTN, BAHCC1, GALR3, ACOX1, APOA1, CNOT4, ATP2A3, CACNG2, EPOR, CYB5R2, DUSP3, YRDC, CAPNS1, ACSL5, JADE2, ANKRD46, KIF22,
BCL6, BCAT1, COPB2, BRAP, SEC63, ETV6, ADAM5, ADGRA2, ANAPC5, AGGF1, EYA2, OXCT1, NFX1, DKC1, AURKA, TSLIG2

Gene set: CPC014 VCAP 24H-b4313-10.0
